Organism: Mus musculus
Source: Enrichr library RNAseq Automatic GEO Signatures Mouse
Set type: genes differentially expressed between conditions of a GEO RNA-seq study

Up-regulated or higher (250):
2310033P09Rik, 2610005L07Rik, 6820431F20Rik, 9930111J21Rik2, A630010A05Rik, Abca8a, AC132444.6, Adcy7, Aen, Ajuba, Akt3, Aldh1a2, Amer1, Anxa1, Anxa5, Apaf1, Arhgap18, Armc6, Arrdc3, Atl3, Atp11c, Atp7a, B4galt5, Bambi, Bend4,
Bex1, Bgn, Braf, Brd8, Btnl9, Caps2, Ccdc136, Ccdc80, Ccl9, Cd14, Cd24a, Cd2ap, Cdk14, Cep170, Chek2, Cmah, Cobl, Col12a1, Col1a2, Col26a1, Col3a1, Col6a1, Col6a2, Csf2rb, Ctss,
Ctsz, Cx3cr1, Cybb, Dcn, Diras2, Dnajc3, Dse, Dynlt1c, Eda2r, Ehmt2, Elf4, Epb41l1, Evi5, Fam107b, Fam114a1, Fbn1, Fgfr1, Fhl1, Fnbp1l, Foxn2, Foxp2, Fstl1, Fzd2, Galnt16, Gask1b,
Gbp5, Ggta1, Gm17131, Gm17132, Gm21092, GM21750, Gm21769, GM21833, GM21897, GM21962, Gm42785, Gm42857, Gm43540, Gm43960, Gm44715, Gm5784, Gm6483, Gm9930, Gmfb, Gnl3, Gpr156, Gpr37, H1f2, H1f4, Hmgb1,
Hmox1, Hnrnpu, Hspa1b, Ifi202b, Ifi30, Ifnar1, Igf1, Inpp5f, Invs, Iqce, Iqgap1, Isg20, Itga4, Itih5, Jade3, Jmjd1c, Kbtbd2, Kdelr3, Kif2a, Lats1, Ldaf1, Lepr, Lilrb4a, Lilrb4b, Lpin2,
Lrrc8b, Lyn, Lyz2, Mex3c, Morc3, Mpeg1, Ms4a6d, Msr1, mt-Co2, mt-Nd3, Myh10, Ndnf, Ndrg3, Nfat5, Niban1, Nkd2, Nmrk2, Npat, Nr2f1, Nt5c2, Odc1, Olfml3, Osbpl5, P4hb, Pappa,
Pcolce, Pdcd4, Pdgfra, Peg10, Phip, Phlda3, Pkd1l3, Plagl1, Plcb1, Plek, Pnpla1, Pnpla6, Pop1, Postn, Ppp4r3b, Prkd3, Prmt2, Prnp, Prpf39, Psat1, Ptpn13, Ptprf, Purb, Rap1b, Rasgef1a,
Rassf1, Rbpj, Rcn3, Rfx2, Rfx7, Rictor, Ripk2, Ro60, Rpl10a, Rpl19-ps11, Rpl34-ps1, Rpl39, Rps16-ps2, Rps18-ps6, Rps3a2, Rrp12, Rtn4, S100a4, S1pr2, Samd9l, Sbno2, Sdc1, Sec63, Sema5a, Septin6,
Septin7, Slc16a3, Slc24a2, Slc28a1, Slc39a10, Slc7a2, Smap1, Sowahc, Spaca6, Spast, Spopl, Spred1, St8sia4, Stbd1, Syne2, Taf1d, Tagap, Tardbp, Tceal7, Tcf12, Tcf4, Polk, Tmed8, Tmem98, Tnfrsf19,
Tnfrsf23, Tnpo1, Topors, Tpst1, Traf5, Trim47, Trp53inp1, Tubb2a, Tyro3, Ugdh, Unc13b, Usp33, Usp53, Vcam1, Vcan, Xiap, Xpr1, Ywhaq, Zdhhc2, Zeb2, Zfp180, Zfp275, Zfp456, Zfp979, Zrsr2

Down-regulated or lower (250):
0610009L18Rik, 2310061I04Rik, Abcb8, Abhd11, Acad12, Acadm, Acadvl, Acot13, Acp6, Acss1, Acyp2, Adss1, Agpat2, Akr1b10, Ank1, Ankrd40, Apba3, Arhgap26, Art1, As3mt, Asb10, Asb14, Asb15, Asb2, Asrgl1,
Atp5l2-ps, Atp5mc3, Atp5pb, Auh, B3gat3, Bcl2l2, Bloc1s1, Blzf1, Cbr4, Cdk18, Chchd1, Chchd3, Chchd7, Cisd2, Ckmt2, Cmss1, Coa8, Cope, Coq10a, Coq9, Cox10, Cox14, Cox5b, Cox6a2, Cox7a1,
Cox8b, Cpeb3, Cpt2, Creld1, Csnk2b, Ctf1, Cux2, Cyc1, Dbh, Dcakd, Ddo, Dele1, Dhrs11, Diablo, Dmac1, Dmac2, Dmpk, Dnajb2, Dnajb5, Dnajc30, Drc8, Dtnbp1, Dusp18, Dusp28, Dysf,
Ech1, Ecsit, Eef1a2, Eef1akmt1, Eif2d, Endog, Erdr1x, Esrra, Etfa, Extl1, Fastk, Fblim1, Fbp2, Fkrp, Frmd5, Fsaf1, Fxyd1, Fyb1, Fyco1, G6pc3, Ggnbp1, Gm10221, Gm28661, Gm7367, Gm7889,
Gm8225, Gmpr, Gstz1, Hadh, Hcn2, Hint2, Hmgcl, Idh3b, Idua, Ifrd2, Il11ra1, Il15ra, Inpp5a, Irf2bp2, Isca1, Itgb1bp2, Ivd, Jph2, Kbtbd12, Kcnb1, Kcng2, Kcnj11, Khdrbs3, Klc2, Klhdc1,
Kxd1, Lamtor3, Ldb3, Lmna, Lrrc15, Lrrc24, Macrod1, Map2k2, Mcrip2, Mdh2, Me3, Mecr, Mettl22, Mif4gd, Mmab, Mmadhc, Mpnd, Mrpl10, Mrpl23-ps1, Mrpl34, Mrpl39, Mrpl4, Mrpl41, Mrpl51, Mrpl55,
Mrpl58, Mrps34, Mrps28, Mtfp1, Mtfr1l, Mtln, Myom1, Nabp2, Ndufa12, Ndufa13, Ndufa7, Ndufb3, Ndufb4c, Ndufb9, Ndufs6, Ndufv1, Neurl2, Nphp1, Nudt3, Nudt7, Nudt8, Opa3, Pabpc4, Pacsin2, Pank4,
Pcca, Pccb, Pde4a, Pde4dip, Pdk2, Perm1, Pfkm, Phpt1, Phyhip, Ppa2, Ppif, Ppp1r11, Ppp2r3d, Pptc7, Prdx5, Pxmp4, Rab3ip, Rad23a, Rangrf, Rap1gap, Rap1gap2, Rbm38, Rdh14, Rilpl1, Rnf123,
Rom1, Rpl3l, Rpp21, Rtn4ip1, Rxrg, Sbk1, Scn5a, Sdhc, Sec31b, Serhl, Sgca, Slc25a12, Slc25a13, Slc25a34, Slc2a4, Slc36a2, Smarcd1, Smco1, Smim12, Speg, Srrm4, St3gal3, Timm17a, Timm23, Tmem143,
Tmem25, Tmem259, Tmem82, Tmt1a, Tnfaip8, Tnni3, Trak1, Trappc2l, Trim55, Tsc22d1, Tsc22d4, Ttc32, Ttll1, Tzmp1, Ube2d-ps, Uqcrc1, Uqcrq, Usp2, Vegfb, Vwa7, Wdr13, Yif1b, Yipf7, Zfp612, Zfp784

Gene set: Partially Rescues Arrhythmias Myocyte-Specific GSE142125 1
Study: GSE142125
